Organism: Mus musculus
Source: Enrichr library SysMyo Muscle Gene Sets
Set type: genes differentially expressed in disease samples or models against controls
Resource: http://sys-myo.rhcloud.com/

Down-regulated or lower (186):
Abi2, Adgrb2, Adgrb3, Alcam, Aldoc, Amph, Aplp1, App, Armcx1, Astn1, Atl1, Atp1a3, Atp1b1, Atp6ap2, Atp6v1a, Atp6v1g2, B3galnt1, Basp1, Bex2, Bex3, Bhlhe22, Bmerb1, Brinp1, Cacna2d3, Cacnb4,
Cadm2, Cadps, Calm3, Camk2b, Camk2n2, Cbarp, Cdh10, Cdkl5, Celf4, Celf5, Cend1, Chd5, Chgb, Chst1, Clstn2, Cntn1, Ctnnd2, Cttnbp2, Ctxn1, Ddn, Diras2, Dnajc6, Dner, Elavl2, Elavl4,
Elmod1, Enc1, Eno2, Ephx4, Erc2, Fam107a, Fam171b, Fbxo2, Fgf12, Frrs1l, Fut9, Gabarapl1, Gabra1, Gabra4, Gabrb3, Gabrg2, Gad1, Gjb6, Glrb, Gnai1, Gng3, Gpc5, Gpm6a, Gpm6b, Gprasp1,
Gprasp2, Gria4, Grm5, Hpcal4, Icam5, Id4, Ina, Itm2c, Kcnc2, Kcnip4, Kif5a, Kif5c, Lrp11, Fez1, Mal2, Map7d2, Mllt11, Pfn2, Myo5a, Myt1l, Nalf1, Napb, Ncald, Ncdn, Nckap1,
Ndrg3, Negr1, Neto1, Neurod6, Nmnat2, Nrcam, Nrn1, Nrsn1, Nsf, Ntm, Olfm1, Opcml, Pcsk1n, Pcsk2, Peg3, Pgbd5, Pgm2l1, Phactr1, Phactr3, Pld3, Plp1, Plppr4, Ppfia2, Ppp2r2b, Ppp2r2c,
Mbp, Prkar1b, Prkcb, Psat1, Rab39b, Rasgef1a, Resp18, Rgs17, Rims1, Rnf227, Rtl8c, Rtn3, Scg3, Scn2a, Selenow, Septin3, Sez6l2, Sgip1, Sh3gl2, Slc12a5, Slc1a3, Slc22a17, Slc2a13, Slc2a3, Slc4a10,
Slitrk4, Snap25, Snap47, Snrpn, Sorl1, Sphkap, Spock1, Stmn2, Stmn3, Stxbp1, Sub1, Sult4a1, Sv2b, Synpr, Syp, Syt11, Syt16, Syt4, Tafa2, Tagln3, Tmem178, Tppp, Trhde, Trim2, Trim37,
Trim9, Trnp1, Ttc3, Ube2e2, Unc80, Vsnl1, Vstm2a, Vxn, Wasf1, Zfp365, Zmat3

Gene set: MGS1344 Murine male age10to12w heart v brain GSE9954
Study: GSE9954
